NN-Dimethylformamide-140 mg/kg in Saline-Rat-Spleen-1d
Rattus norvegicus, Enrichr library DrugMatrix

Set type: genes differentially expressed in rat or human cells and tissues after a compound
Resource: https://ntp.niehs.nih.gov/drugmatrix/

Up-regulated or higher (300):
Ercc3, Cd44, Lage3, Psme2, Rad23b, Nedd8, Zeb1, Slc7a9, Srrm2, Katnbl1, Slc4a1, Cxhxorf38, Prg2, Calm2, Kmt2b, Cdipt, Rfc2, Rtl8a, Rhoc, Ly86, Lamp1, Capn15, Cxcl12, P2rx2, Med1,
Sert1, Pgk1, Prf1, Hck, Srm, Itm2c, Mgat3, Nptxr, Erp29, Kti12, Pnrc2, Usp2, Pnp, Tmcc2, Setd1a, Bltp1, LOC641523, Inpp5b, Muc17, Psmd11, Arf4, B3gnt7, C1h19orf12, Asic3, Tagln,
Rps11, Jun, Npm1, Gpnmb, Nedd4, Mbd3, Ddx6, C1qa, Capn9, Smim7, Akr1a1, Exoc3l4, Stap1, Sars1, Glyatl2, Cd36, Hal, Fkbp1a, Pgap6, Rpl10a, Csrp1, Nfkb1, Acta2, Bin1, Septin5,
Mgat1, Dhrs1, Scn4a, Ucp2, Tacr1, Psma1, Fcna, Psmc2, Ndufb11, Psmc4, Abtb2, Tmed7, Vps51, P4hb, RT1-DMa, Selenop, Srgn, Bsg, Rgr, Hmox1, Tns1, Ap1s2, Grn, Gpha2, Vcam1,
Glmp, Atp5mc3, Rpl10, Popdc2, Olr1, Rpl6, Rai14, Pklr, Pgam1, Ssr2, Pip5k1c, Khk, Adam10, Hfe, Entrep3, Ifit1, Tyrobp, Pola2, Mfge8, Nlgn2, Mrpl17, Ctss, Timm23, Gpx3, Akap4,
Adamtsl4, Prpsap2, Itgb2, Atp5po, Bpgm, Tnfsf12, Pttg1ip, C1qc, Tln2, Ak3, Cdc42, Mag, Banf1, Pcna, Asxl1, Rps15, Myo9a, Pcmtd2, C9h2orf69, Apoa1, Slc7a7, Slc6a18, Sh2b1, Sptbn1, Polr2g,
Atp1b3, Flna, Hrk, Fbxl5, Rpl39, Acta1, Slk, Ivns1abp, Ms4a7, Jkamp, Dmac1, Mtus1, Selenow, Dusp2, Cnot7, C1qb, Polr2i, Sec11a, Apoe, Ppp2r1b, Cyp2c22, Thpol1, Npc2, Dpf1, Prdx1,
Lck, Clcn1, Gldc, Adra1b, Id3, Copb2, Ldhal1, Tuba1b, Prph, Vsir, Smco4, Atp5f1c, Thada, Dynll1, Shank3, S100a4, Hopx, Dnase1l3, Gsta3, Serpinb9, Rps19, Ggh, Cd53, Nrbp1, Abi3bp,
Smad5, RT1-Da, Ppm1f, Cd48, Gstt3, Ddx24, Ptprj, Cxcl11, Papss1, Hrg, Serp1, Gngt2, Mmp2, Orm1, Acp5, Rfc1, Marcks, Anxa1, Jak3, Cstb, Dapk1, LOC120101643, Fcgr3a, Tpm4, Vamp2,
Cd63, Immt, Sstr2, Tgfbr1, Psmb9, Ptpn7, Cyp1a1, Faap24, Ampd2, Inhbe, S100b, Ccnd2, Gga3, LOC100910973, Snw1, Taldo1, Slc7a12, Dusp7, Atp5pb, Spon2, Gatad2b, Pecr, Lrba, Gsr, Tnf,
Dock8, Ccng1, Ncln, Serpina3m, LOC100125365, Psme1, Efnb3, Ep300, Hmga2, Sparc, Ccz1, Slc48a1, Mapk14, Fech, Lrp1, Fbxw11, Cavin1, Rrp7a, Idh3g, JDP1, Tppp3, Lat, Cd5, Gdi2, Slpi,
Foxa3, Ppp1r18, RGD1561181, Dohh, Tpm2, Mesd, Akr1b1, Atp5mc2, Atp1a3, Alpk3, Pabir1, Ibsp, Zfp410, Rpl23, Sorbs2, Psma6, Il2rb, Pkd2, Cxcl10, Ppp1cc, Foxn3, Leng9, Bri3, Fcgrt, Ppp4r3a

Down-regulated or lower (300):
Abcb10, Abhd8, Abi1, Acsl4, Afg3l2, Ahcy, Aif1, Akap17a, Akt1, Akt2, Alad, Alas2, Amfr, Anapc5, Ankrd10, Ankrd13c, Anp32e, Arhgap11a, Arhgdib, Arhgef18, Arhgef3, Arl6ip5, Asb6, Atg12, Atp5f1a,
Atp5mf, Atp6v0b, Baat, Baz1b, Bcas2, Bnip3l, Brd7, Brk1, Brox, Btf3, Bzw2, Ca2, Carhsp1, Cblb, Ccna2, Cd74, Cdc50a, Cdca4, Cdca8, Cdh1, Cdk1, Cdk11bl1, Cdkn2c, Cdv3l1, Ceacam9,
Chchd3, Cic, Cks2, Clk3, Cln8, Clta, Cltc, Cmtr1, Commd8, Cops2, Cox7b, Cpeb4, Cs, Ctbp1, Ctla2a, Ctse, Cxxc5, Ddx21, Dek, Dhrs11, Dhx38, Diaph1, Dnajc9, Dut, Ece1,
Eef1b2, Eef1g, Eif3h, Emb, Ewsr1, Fam111a, Fam117a, Fam120a, Fam89b, Fbl, Fcmr, Fth1, Gadd45a, Gata1, Ghdc, Gins1, Glod5, Glrx3, Glul, Gmfg, Gpbp1, Gpcpd1, Guk1, Gypc, H2az2,
Hadh, Haus4, Hbs1l, HIAT1, Hif1a, Hipk1, Hk1, Hmbs, Hmgb1, Hmgb2, Hmgn1, Hnrnpk, Hnrnpm, Hspa8, Hypk, Ikzf5, Il16, Il18, Incenp, Ip6k1, Isca1, Jmjd1c, Kcna2, Kcnn4, Kel,
Kifc1, Lamtor2, Larp4b, Lcp1, Ldha, Lig1, LOC120102456, LOC685548, Lsm5, Luc7l2, Lyl1, Lyz2, Man1a1, Marchf6, Mcm5, Mdc1, Memo1, Mier1, Minpp1, Mki67, Mmp14, Mpp1, Mpst, Mrps5, Msl2,
Mthfd2, Mxd4, Mybl2, Nap1l1, Ncapd2, Ndufa3, Ndufa5, Ndufb8, Nedd4l, Nfe2, Cbfb, Nipsnap3a, Nisch, Nme2, Nop10, Nop53, Notch2, Nup210, Nup93, Nxt1, Oas1k, Orc6, Os9, Pacc1, Pacsin2,
Pan3, Park7, Pcbp1, Pck2, Plac8, Pld2, Ppp1cb, Ppp1r9b, Prc1, Prdx2, Prr13, Psma4, Psmb4, Psmd2, Ptcd3, Ptpa, Ptpn11, Ptpn18, Ptpn23, Pts, Qki, Rab5if, Ran, Ranbp9, Rapsn,
Rbbp6, Rbbp7, Rbis, Rbm3, Resf1, RGD1564906, Rgs12, Rita1, Rnf10, Rnpc3, Rnps1, Rpl12, Rpl13a, Rpl21, Rpl29, Rpl32, Rpl35a, Rps10, Rps17, Rps20, Rps3a, Rps5, Rps7-ps20, Rps8, Rpsa,
Rrm1, Rsad2, Sdcbp, Selenof, Septin2, Serpini2, Sf3b2, Sfpq, Shmt2, Slc16a1, Slc20a1, Slc30a9, Slc40a1, Smap2, Smox, Snrpel1, Snx2, Son, Srd5a3, Srsf5, St3gal5, Stk38, Stmn1, Syvn1, Tacc3,
Tap1, Tardbp, Tceal8, Tcf19, Tcf7, Tcp1, Tcp11l2, Tfam, Tfrc, Tgoln2, Tlnrd1, Tmem134, Tmem14c, Tmem256, Tmem50a, Tmpo, Tpt1, Trak2, Trnt1, Tsc22d4, Tubb4b, Tubb5, Txnip, Uba2, Ube2j2,
Ubl3, Uhrf2, Unc93b1, Uqcrh, Urah, Urod, Usp33, Usp5, Usp7, Vamp4, Vdac2, Vdr, Wapl, Wbp2, Wdr1, Xpo1, Xpo7, Ybx3, Ypel4, Ywhah, Zc3h15-ps3, Zfand6, Zfp36l1, Zfp36l2, Zfp638
